# K562 AT9283 10NM 24H

Organism: Homo sapiens
Source: Enrichr library Sciplex Drug Perturbation Signatures 2025
Set type: genes differentially expressed after treatment with a drug or compound
Resource: https://jaspar.elixir.no/

Up-regulated or higher (500):
MTOR, ZSCAN5A, FHIT, GALK2, CD63, BSG, KMT2C, PHF19, PTP4A2, MACROH2A1, CBX3, FANCC, N4BP2L2, GMPS, WSB1, PUM3, MAML2, LRRC61, POM121, GALNT11, ASH2L, CALR, NRIP1, ODR4, PDS5B,
IGF2BP3, LMBR1, TBC1D5, DAPK1, RAB10, MCM10, ELOVL5, SPAST, PTPN11, CPPED1, AKR1A1, CAMKMT, ZNF431, ESRRB, PDE8A, SND1, GOLGA2, POLK, GATAD2A, PPP2R5A, SFXN5, PDSS2, NFX1, YARS1, FBXW7,
GABRG3, CBL, NSD2, ACTR3C, NIPSNAP2, SLCO2B1, RHCE, PTH2R, AP2A2, KIF2A, RNF4, PDIA3, BCAP29, RPL13A, HEATR1, STRN3, MPHOSPH9, RAD18, CCDC18, SYNGAP1, OGG1, FOXN2, CAMK2G, VDAC2, PIGL,
CYRIB, OXSR1, KAZN, DDOST, MARCHF1, POLA1, PPP1R12C, GALE, PRKAR2A, STAT5B, ZNF586, ZFR, FUT8, TFRC, RPS25, FNIP2, R3HDM1, HPRT1, DOCK9, THADA, GCN1, PSMA5, AKAP10, POU2F1, PPIB,
SMIM8, CHCHD3, PRKX, XKR3, TBC1D8, PGK1, NSUN2, NUP214, MSH3, EIF3K, ABHD3, ANKRD23, COX6A1, PIGU, TET3, IKBKB, PHKB, DCAF10, DESI2, MAP4K3, FAM193B, PMM2, SCFD2, COA1, PRKDC,
SEL1L3, GBE1, EGLN3, FBXO22, WNT5B, WDR12, SET, VAC14, ASH1L, HSDL2, SEC22B, ZFPM2, CNOT4, EMP3, ORC3, UTP20, STRIP2, CEP350, ATP6V1A, RPL12, MAP3K20, PDPK1, ATG7, RPS21, RBBP4,
SFT2D1, IARS1, NCAM2, GSR, ZZZ3, CA8, SLMAP, PPP3CC, CEP57L1, APOE, TLK1, MUSK, ANTXR2, XPO1, STX18, HS2ST1, HINT1, RPL15, CERS6, MARCHF3, TFR2, MED15, STT3B, DRC8, SNX13,
RPN2, MAP4, UBR5, RB1, IPO9, SQSTM1, PCDH9, ELP4, DTNBP1, MTDH, BMP2K, TRIT1, CLSPN, NLRP1, HMGXB4, ITFG1, OGT, SLC2A1, RPS3, FBXL17, UBE2D2, RPL37A, WDR73, SF3A3, PCSK6,
POLA2, RPS9, PUS7, RNF216, TBCD, RYBP, KDM4C, PITRM1, PTK2, PCMT1, CMC2, REST, CCDC14, FAM193A, ZNF83, TBCK, MZF1, FTL, ROBO2, ZDHHC14, PRKCA, U2SURP, ZBTB38, STK24, GTF2IRD1,
SF3B2, SCD, EZR, SF3B3, PHF14, PLD3, RAD51B, CLYBL, SLC31A1, PPP2R5C, DDX17, TRA2A, NRF1, SLC25A21, TMEM116, INTS7, LDLR, BPTF, SMCHD1, ELOVL1, SPTA1, PPIL2, SNX8, KHDRBS1, RFC3,
RPL39, FKBP14, VTI1A, USP15, IL23R, GPHRA, TTLL4, COLGALT1, PRC1, ACVR1, ABO, GNAQ, CREB1, ACER3, SPTLC1, IWS1, PSMD14, PRIM2, CALU, ATP9B, MFGE8, STX3, LRP12, TMEM87A, RBFOX2,
SRFBP1, NDUFAF2, NSD1, PICALM, RAI14, QTMAN, MGAT5, PHLPP1, MRPL42, RPS12, NMNAT1, SCFD1, PPM1F, THOC1, ATP11B, DMD, MRTFA, TMEM41A, GK5, ORC5, AGPAT5, CMC4, NGLY1, FRYL, TFDP2,
ST3GAL2, SLC33A1, PRELID2, METTL15, LSR, SNX9, MPP2, BLVRB, PFKFB4, SEC11A, ARK2N, TNNT1, NKTR, CEP152, LRIG2, TRIM33, MCPH1, CDKL1, DNASE1L1, GALNT5, ENSA, FAM168B, MEF2C, UNC13D, MTHFD1L,
ITGA5, DARS1, DLG1, DLGAP3, DENND4A, FER, AP3B1, ZMYM4, LOC112694756, UQCRH, PHTF1, NSMCE2, ADGRE2, RAPGEF1, PKP4, SNRPD2, MAP4K5, CTCFL, GRIN2D, RPS29, FAF1, TESK2, ECI1, MBNL1, RPL31,
LETM1, LUC7L, TENM1, XRRA1, KAT6A, PTAR1, GMPR, CSMD1, SDCCAG8, TMEM39A, KEL, ARHGAP6, P4HA1, CDC42BPA, NDC1, RPS2, VPS41, FBXO42, NETO2, ZCCHC7, ATG10, SLC30A9, SMIM44, PDIA6, ACVR1B,
ACSL3, GALNT2, HNRNPD, RBM39, TMEM192, TRPC4AP, NBAS, TFPI, ATXN2, RAB3GAP1, ABHD5, RABGAP1L, KLHL20, ZNF804B, OLA1, GALNT1, ATP6V0A2, ASCC3, GLG1, SFPQ, TULP4, DOCK11, MYO19, USP14, GAPDH,
TRAF3, PMEPA1, PSMA1, SORT1, TRAPPC11, TAF12, CRPPA, ELP2, ANKRD17, RHOBTB3, SFXN1, SLC25A13, GLYR1, RPL5, FASN, ZNF385A, GPHN, IARS2, CFAP97, NCOA6, PRKRIP1, BCLAF1, SPAG9, RPLP1, YME1L1,
CPED1, FAM178B, USP45, ZNF124, TUT4, PGRMC2, BCR, ATM, DNAJC10, CREB3L2, COX7A2, NUP58, YY1AP1, COPG1, SLC38A6, CRKL, EIF2AK1, KHDC4, ACACA, GNB1, NVL, ABHD2, CARNMT1, ZNF638, DNAJC11,
ANAPC10, ENOSF1, LRIF1, MYO16, MBOAT7, ELK4, LIMK1, PKD1, QRICH1, SLC25A15, HSPA9, UNK, GYPE, GABRE, GOPC, SKA2, NOC2L, LDLRAD3, SIPA1L1, MTHFD1, ZFAND3, RPS5, RTF2, UBN1, DCAF1,
WDR70, ARHGAP5, RSPH3, ABCC1, ARID1A, SLC39A11, RNF168, MYO1D, TATDN3, SLC35D4, HEPH, RBM6, VPS13D, KCNQ5, XPR1, OSBPL8, DYM, B4GALT1, SLC6A8, AFF4, EPB41, CLOCK, EMC1, DNAH8, FYB1

Down-regulated or lower (499):
SCLT1, MRPS10, CCDC6, ETFA, LPIN1, WDR45, JMJD1C, CSPP1, GAB2, SACK1H, CEP85L, SLC12A6, DDHD1, APPBP2, EPHB6, MARK3, LMNA, PKN2, NMU, TNRC6B, ELAPOR2, LSM5, FOXK1, NCOR2, FDPS,
NLN, TET1, KCTD20, SLC16A1, PCMTD1, SUCO, YES1, SLC20A2, DYNC1H1, DCTN5, HSP90B1, TUBA1B, MARCHF6, OSBPL3, KIAA1328, NCOA2, NUDT3, ATP13A3, SFSWAP, CLTC, LMLN, EPG5, RERE, EPS15, CTNNA1,
KDM1A, FNBP4, PRKCB, KIFC3, DCAF7, HBE1, TASOR, TBL1XR1, MAP7, ITGB1, TGFBR1, EPRS1, BRD3, PRDX5, SPOP, UBR2, SLC25A5, AP2M1, TRPS1, PHF12, PARD3B, ZNF721, RHOT1, AFG2A, XPC,
VPS13A, SLTM, PHF3, MAST3, AIDA, IQGAP1, RETREG3, SLC1A5, POTEF, LDHB, RBM26, FLOT2, TAC4, MKI67, SYNJ2, TAF8, NFAT5, TASOR2, NUCKS1, CRLF3, JAK1, CTSC, CDC45, SRSF4, ILF3,
CTIF, AFDN, MAML3, PREPL, ARHGAP11A, KANK2, BSDC1, AGO4, MICU1, CUL3, EPS15L1, WASL, DIP2B, ETV6, KRTAP11-1, ZNF207, FAM13B, ZNF398, HMBOX1, H3C4, CBFA2T3, KLHL24, BAZ2A, MAP3K5, FAM135A,
GART, SMYD3, ATG14, CCNY, MSN, MTMR9, ADGRB3, REV1, TEAD1, NFATC3, RPRD2, ILRUN, ATP2A3, PLCL1, DNAJC1, GCC2, AK1, SNX25, UBE3B, CAPN1, DAND5, KHSRP, ITCH, PPARGC1B, NUMB,
SRP72, RNF169, HIVEP1, MYH9, TAF2, JARID2, SETDB1, HSP90AB1, MAST4, GRAP2, SEC24B, CLCN7, PRNP, SETX, TIMP1, TRIM44, CHST11, RTN4, ZNF326, MSI2, TCERG1, GAPVD1, RUFY2, RNF130, IGBP1,
DCHS2, GFOD1, KRT19, BRIP1, WDR59, UBE2Q2, RPS18, KLHDC10, VPS51, CASS4, MINDY3, SCN9A, RPL27A, TUT7, SZRD1, DYNC1LI2, ALMS1, HOOK3, SLC2A13, MEF2D, NPEPPS, SMARCC1, HADHA, SYAP1, REV3L,
AMBRA1, CFAP161, ARID4A, KDM6A, SRRM1, TFF1, HBG2, CPAP, NMT1, UBE2R2, RAB11FIP3, RRM1, RILPL1, RANBP10, MTF2, GATAD2B, SPIRE1, SMIM14, NCAPD3, KSR1, DROSHA, STMN1, ATP5MJ, ATP5F1B, TYK2,
GOLM2, NBR1, PDPR, FBXL13, CDR2, ASPM, NIPBL, BCAT1, CDC123, PRR16, NDUFB9, NRDC, UBE2G1, VPS13C, MIS18BP1, CKB, SLC22A23, STRBP, DMXL2, TCP1, SPTBN1, CARD11, SAMSN1, MIB1, TNIK,
FBXL20, SETD2, TUBA1C, ADIPOR2, BICRAL, ERBIN, SLC6A6, DIAPH1, RAB11FIP1, SLC25A3, ABHD12, TAOK1, CREBBP, SEMA3A, LIMA1, ZEB2, WDR44, AKAP9, SGMS1, PIEZO1, ZMYND8, CTBP2, RPLP0, MPZL1, SEC14L1,
AMOTL1, ELF2, CENPC, SRSF10, FAM117A, MAPK8, ATP7A, CCT3, ADAT2, POMP, ANKRD11, ACTN4, SBNO1, FOXJ3, POLR1A, PCED1B, IMMP2L, AFF1, GPC5, SMAD3, CHD8, RTN3, TMEM63A, RB1CC1, PRPSAP2,
PACS1, GNGT1, CCNI, GMDS, MLLT6, TMEM273, PCM1, GSE1, TPX2, MTMR12, EZH1, SRGAP2, NOLC1, BRAF, ESYT2, ATXN3, UBAP2L, CHPT1, STAT3, PEAK1, ANKRD13C, UBXN7, TANC2, TMC6, HDLBP,
COMT, KRT8, NCOA3, PTPN7, NDC80, AHI1, RAP1B, TPR, GPR158, TRAPPC8, TGFBR3, LONP1, SREBF2, DOCK8, FBXO34, TKT, RNF213, MAN1A1, ITPR1, VCL, BACH2, FLNB, PHIP, CCDC91, DNMBP,
CCDC57, RBMX, DENND5B, GPSM2, ESYT1, KMT2E, TRMT2B, SSBP3, SLC20A1, CCND3, KDM2B, UBE2K, TAOK3, ANKRD28, IQGAP2, CDC25C, SUPT3H, LTBP1, XRCC5, USP32, NF2, RCC2, YJU2B, PRMT5, LYRM4,
ACTR3, SRRM2, WAC, FANCI, FOXP1, TTC28, MACF1, MYL6, UPF2, RMND5B, URB1, ISYNA1, TNKS, CMTM4, TCF7L2, UBE2Z, RFC2, USP7, MAP4K4, PPP6R3, ZFYVE9, FTH1, PSMD5, GALM, BRWD3,
KTN1, ADD3, OGA, MBD4, SLC27A5, FOXO3, TRIM27, MRPS18B, ANKRD27, PRMT7, BTBD1, RICTOR, ENO1, RSBN1L, MORF4L2, SERINC5, SCAP, FOXK2, RALGDS, TBC1D15, PDCD10, RHOH, AGAP3, YAF2, ABCB7,
UBE4B, LUZP1, KDM5B, DBT, EIF4G1, RNF217, SCARB1, ELOVL6, FAF2, ST3GAL1, PRR11, FLNA, CFH, ST6GAL1, RIC8B, PLIN3, PLEKHA5, EIF2AK2, CKAP5, VPS37A, AAK1, ARHGAP21, PSME4, SS18, HP1BP3,
H2AC6, FAM222B, ACAP2, ACSS2, PRPF40A, BMPR2, TRIM28, ATP1A4, FAM168A, IGF1R, TPST2, FDFT1, QPRT, ZBTB44, HIBADH, PTPRC, ANK3, PIP5K1C, AGAP1, SRPK2, SIK3, ZBTB20, ACOT7, MRPS27, HSP90AA1,
NEK7, PKM, USP6NL, EXD3, SLC44A5, GSPT1, CDCA2, HSPB1, SLC10A7, NFIA, VPS13B, NPTN, FGF13, TAPBP, CCDC88C, LRP6, RAB5A, SEPTIN9, DDB1, ZBTB11, CAPN7, POU6F2, MOSMO, BCOR
